Organism: Homo sapiens
Source: Enrichr library LINCS L1000 Chem Pert Consensus Sigs
Set type: genes differentially expressed after treatment with a drug or compound
Resource: https://maayanlab.cloud/sigcom-lincs/#/Download

Up-regulated or higher (244):
ABCA2, ABCB1, ABL1, ACKR3, ACSL4, ADH5, ADIRF, AK4, AKAP7, AKR1C3, ALDH8A1, ALDOB, AOC1, ARMCX3, ARMCX6, ASNS, ASS1, ATF4, ATP8B1, ATP9A, AUTS2, BAD, BASP1, BCAM, BCL2L1,
BEX3, BICC1, BLNK, BLVRB, BNIP3L, C1GALT1, C2CD5, CA12, CA2, CALML4, CCND2, CDC20, CDC42EP3, CDK5RAP3, CEBPG, CES1, CFH, CGRRF1, CHAC1, CHI3L1, CLDN7, CLGN, CLIC5, CPNE1, CRABP2,
CREB1, CRP, CTDSPL, CXCL12, CYBRD1, CYFIP2, DAB2, DACH1, DDIT3, DDIT4, DEPTOR, DLGAP5, DUSP6, ECI1, EFEMP1, EHD2, ELF3, EMX2, ENPEP, ENPP4, EPHX1, EREG, ETV5, EVI2A, EXT1,
F2RL1, FABP1, FHL2, FKBP14, FOLR1, FOXO3, FST, FTH1, FUT8, FZD2, GALNT6, GAS6, GATM, GBA3, GDF15, GOLM1, GOLPH3L, GRB7, GRIA2, GSTA1, GTF3A, GULP1, HERPUD1, HMGCS2, HOXB6,
HSPA13, IFRD2, IGF2BP3, IGFBP6, INHBE, IQGAP2, ITGB4, ITPRID2, JMJD6, KCNJ16, KDELR3, KHDRBS3, KRAS, KRT23, LARP6, LGALS4, LOX, LPAR1, LPCAT4, LRIG1, LTBP3, MAGEF1, MAP7, MARCKS, MECOM,
MED24, MEIS1, MFAP5, MGAM, MGLL, MN1, MRPS31, MT1E, MT1F, MT1G, MT1HL1, MT1X, MTA1, NARF, NFATC4, NFKB2, NHERF1, NNMT, NOTCH1, NUP85, NUPR1, OPHN1, P4HTM, PACSIN3, PBLD,
PCK1, PCK2, PDGFRA, PDZD8, PDZK1, PFKFB3, PGAP3, PHF1, PHGDH, PIK3R1, PITX1, PLAAT4, PLCE1, PLK2, PNKP, PRG2, PRSS8, PTGIS, PTN, PTX3, PUDP, PYCR1, PYROXD1, RBM47, REEP1,
RESF1, RGL1, RGS1, RRAGD, RWDD1, SALL1, SCGB1D2, SCGB2A1, SCGB2A2, SCN3A, SEL1L3, SEMA6A, SERPINE2, SFRP1, SGCE, SHMT2, SLC17A3, SLC1A1, SLC1A5, SLC2A5, SLC38A1, SLC3A1, SLC4A4, SLC67A1, SLC7A11,
SLC7A7, SLCO4C1, SMURF2, SNX11, SORBS3, SPINK1, SPINT2, SPRY1, ST6GAL1, STC2, SULT1C2, SYBU, TEX30, TFEC, TFPI, TFPI2, TGFB1I1, TGIF1, TIMM9, TM4SF20, TMT1A, TNFSF10, TNNT1, TRIB3, TRIP6,
TSC22D3, TSPAN1, TSPAN12, TSPAN5, UGT2B15, UGT2B17, UGT2B28, VEGFA, VEGFC, VNN1, WBP2, WFDC2, XPOT, YTHDF1, YWHAE, ZBTB38, ZNF160, ZNF721, ZNF91

Down-regulated or lower (245):
A2M, ACACA, ACOT7, ACTA2, ADAM19, ADAM22, ADARB1, ADO, AEBP1, AKAP12, AMIGO2, ANOS1, ANXA1, ANXA2, ANXA6, APBA2, ARRB1, ASCL1, ATP5PF, ATP6V1B2, BCL6, BICD2, BPHL, C1QBP, CADM1,
CAPNS1, CAPZB, CCDC86, CCN3, CD200, CD36, CD93, CD96, CD99, CDC37, CHI3L2, CNN3, CNPY3, COCH, COL10A1, COL11A1, COL4A2, COL7A1, CORO1A, CRKL, CTSE, CTSH, CUX2, CXCL13, CYCS,
CYP4B1, DCBLD2, DDX3Y, DLK1, DLX2, DNAJA1, DONSON, DPY19L1, DSP, DSTN, EFHD1, EGR3, EIF1AY, EIF2B1, EIF4G1, EMP1, EMP2, EPB41L3, EPHX3, EPS15L1, FABP5, FASTKD5, FCER1G, FCN1, FHOD3,
FILIP1L, GALNT2, GAS7, GGCT, GGCX, GLA, GPATCH8, GPI, GPRC5A, GREB1, GRPEL1, GSN, GSTA4, HLA-DPA1, HLA-DPB1, HLA-DQA1, HNRNPAB, HSPA1A, HSPA8, HSPB8, ID3, IFI6, IL27RA, INA, INPP4A,
ITFG1, ITGAV, KCNN2, KDM5D, KIAA0753, KLK2, KLK3, KRT17, LGALS1, LMO3, LPAR6, LPL, LPXN, LRRC8B, LTB, MAOB, MAPK1, MARCKSL1, MATN3, MCCC2, MCOLN1, MDN1, ME2, METRN, MGP,
MMP12, MMP7, MPDZ, MRPL15, MRPS2, MSMB, MX1, MX2, MYBL1, MYBPC1, MYCL, NEBL, NELL2, NFE2L3, NID1, NOP16, NQO2, NUAK1, OAS3, ODC1, OLFM1, PBX3, PCP4, PDAP1, PEX6,
PGD, PIGP, PKIA, PMCH, PNMA8A, POLR2I, POLR2L, PPIF, PRKCA, PRNP, PRP4K, PSAP, PTDSS1, PTGER2, PUF60, QPCT, RAB5C, RAD23B, RFC5, RHCG, RHOB, RIPK4, RNF144A, RPA2, RPH3AL,
RPP40, RPS28, RPS4Y1, RRM2, RRS1, S100A10, S100A2, S100A7, S100A8, S100B, SAMHD1, SCUBE2, SEMA4C, SERPINA3, SERPINB9, SERPINF1, SFTPA2, SFTPB, SFTPC, SFTPD, SH2B3, SIM2, SLC19A1, SLC23A2, SLC5A6,
SNRNP25, SORD, SORL1, SPARC, SPARCL1, SPINK5, SPOCK1, SPTBN1, SRC, SRM, SVIL, SYNM, TACSTD2, TAF15, TAGLN2, TBCB, TBX3, THBD, TIMM13, TJP2, TLR4, TMEM51, TMX2, TOX3, TREM1,
TRIM36, TRPV2, TSPYL5, TUBB2A, TUBB3, TUBB4B, TXNL4A, UNC119B, USP18, UXS1, VCP, VDAC1, WFDC1, WSB2, XPO7, YWHAH, ZNF185, ZNF207, ZNF589, ZW10

Gene list: UGISS-451
